# CRCGN011_HEPG2_24H:F24

Organism: Homo sapiens
Source: Harmonizome dataset Carcinogenome Chemical Perturbation Carcinogenicity Signatures
Set type: small molecule perturbation
Association: gene-small molecule perturbation associations by differential expression of gene following small molecule perturbation
Measurement: gene expression by L1000 assay

prednisolone 1.24 um perturbation at 24 h in HEPG2 (Carcinogenome)

Increased expression (42):
AMDHD2, NOTCH1, C2CD2, NUDT9, HERC6, ABCC5, PPARG, P4HTM, CCL2, GPER1, ABHD6, TLR4, SNAP25, NMU, PPP1R13B, ADGRE5, TREM1, PLSCR3, SLC37A4, ZNF589, SRC, ELP3, PRMT7, NDUFB7, CTSH,
RESF1, TRIM13, CYCS, NFKBIA, KLHL9, POLR2H, USP20, NPTXR, COL11A1, HSD17B1, HS6ST1, JADE2, DOLK, CSTF2, LSM1, TBC1D9B, CCDC51

Decreased expression (61):
CCDC86, DSG2, GNAS, MAPK13, LDHD, CNDP2, UGDH, GDF15, PCNA, FABP5, TRIB3, POLR2I, MAP7, ST6GALNAC2, MRPS2, TLE1, HMG20B, RBM42, CAPNS1, ADI1, TLCD3A, ATP6V1D, DHRS7, ADAMTS3, AZGP1,
TCHH, STAT1, COX6B1, TBCB, ID2, RPP40, HLA-DMA, HEATR1, LRPAP1, EPRS1, DERA, TUBB2B, TMEM147, NDUFB4, PA2G4, KRT34, COL4A4, RUBCNL, CSNK2B, MUC7, PCK2, DDX42, PCDHB16, QPCT, SCMH1,
WIPI1, PGM1, BACH2, RGS2, WDR11, PLCG2, NELFA, TNFRSF11B, SIM1, KDM4D, CHPT1
